Set: CPC017 HEPG2 6H-sb 203580-10.0
Species: Homo sapiens
Database: Enrichr library LINCS L1000 Chem Pert
Set type: genes differentially expressed after treatment with a drug or compound
Resource: https://clue.io/

Up-regulated or higher (45):
ASPH, TMEM230, EPB41L3, CA4, ATP2C1, GP2, SMC1A, NAXD, SPAG7, IFNA2, AGO2, AAK1, DNAI2, CDC14B, ASGR2, ZNF395, CCR9, BRCA2, NFIB, DNTTIP2, APMAP, BATF, UTP14A, EHMT1, HLA-DRA,
H3C11, CLPX, EIF4B, CCL5, HDAC6, AASS, STX1A, CARMIL1, ENPP1, ATP6V0C, HCN2, GTF2H2B, AICDA, ATXN2L, ERVMER34-1, SH3BP5, APOC4, CD44, HEY1, DSG2

Down-regulated or lower (27):
CLCNKB, ANKLE2, KRT4, CUL9, PCBD1, CD40, CHRNA3, TG, IGF2R, SMYD3, TCP10L3, ELAVL1, MTMR7, TNK2, DTNA, ICAM3, HAVCR1, PSG3, ASB4, AKAP13, TCEA2, CD4, AGPAT5, CASKIN2, OR10J1,
CD80, ARMH3
